Organism: Homo sapiens
Source: Harmonizome dataset LINCS L1000 CMAP CRISPR Knockout Consensus Signatures
Set type: gene perturbation
Association: gene-gene associations by differential expression of gene A following perturbation of gene B
Measurement: gene expression by L1000 assay

Increased expression (250):
RPS4Y1 PCNA EIF1AY STK10 FCGBP IGFBP2 KDM5D ADD3 GABRP PUF60 KRT5 CASP10 RBM3 LTF SPARC DDX3Y KRT15 FABP7 SCGB2A1 CXADR KRT14 CSTA RARRES1 SAT1 GNPTAB
MXRA7 CRYAB CCN2 CDH1 TCTA SNCA ELF3 TNFSF10 TUBA1A CEACAM1 MMP7 INSM1 XPNPEP1 DEPP1 IVNS1ABP WFDC1 CEACAM5 GPX3 A2M IKBKE LAPTM5 RCAN1 HLA-F ALDH1A1 LY75
HLA-B SORBS2 CEACAM7 USP9Y CP RRBP1 RGS10 RGS1 CIAO3 UBE2S SPRED2 LASP1 AQP9 TRIM29 SOX10 BHLHE41 LAIR1 ADGRG1 ID4 MUC2 PWP1 RGCC VNN1 LXN PCSK1
SLC25A6 MAL LIG1 IRF6 KRT19 ATF4 GAL BATF3 PCK1 TMED9 MCAM GYPC AEBP1 XPO7 KRT13 CCNB2 COL3A1 LTB PERP SPINT2 OAT MARCKS MUC16 PHLDA1 DDIT4
PRR5 BGN KRT23 HLA-C LCN2 CLCA1 LGALS4 SERPINE2 ALDH5A1 FERMT1 MT1X MT1F FOXG1 RUBCNL FKBP9 ITM2C UNG KRT6A MME MT1G PYGB EEF1D NES HCLS1 IER3
MREG OGFOD3 BIRC5 HES1 CX3CL1 KAT7 HAMP APOC2 CYB561 HMGCS1 TXNIP PDE4B LGALS9 ARPC3 P4HB GCAT ASRGL1 TCTN2 KLK11 HEBP2 IL17RB BSPRY OCRL TM9SF3 MIA
KCNJ16 F12 AQP3 ZMYM2 CLIC3 DNAJC7 COL1A2 CREB3L1 GPX2 SLC22A4 BBOX1 PTPRN2 ACTA2 SERPINB1 SPINK4 SPINK2 CALML3 NSG1 TADA2A KLF6 SNRPB MCM4 RXYLT1 CD300A VTCN1
SKIC8 PBX3 WIPI1 KAZN LAMB1 GSDMB AHCY TRIM14 CDS2 SCN3A PRR7 MFGE8 FBL PAMR1 MUC5B TTTY15 TASP1 TRAF3IP2 PRUNE2 ROPN1B NCALD KRT6B GLTP PSAP RAI14
CYP3A5 HSP90B2P JAG1 PTPRZ1 TCIM SINHCAF ARG2 CD81 SOD2 MYCL GSAP GGH ANGPT2 PKP1 NID2 NCKAP1L PGD GNLY CCL5 GIMAP5 GMDS OLFM4 CTSB ITGA6 MFNG
ASCL1 TMEM230 FABP1 NPL GLUL PIM1 GSTP1 MUC4 TIMP4 PANK2 ACYP1 SCRG1 SV2A LARS1 NMRK1 CAPNS1 SMARCD2 SORL1 XRCC6 GLYAT EIF3I CRYBG1 CDCA4 CCND2 DDAH2

Decreased expression (249):
XIC, SLC38A1, TPBG, GULP1, COL4A5, DHRS2, SPEN, F13A1, FUT8, TPSAB1, PPP3CA, DNAJA3, ALDH1A3, GOLM1, HOXC6, PHACTR2, BST2, SC5D, AMIGO2, GOLGA8A, CLGN, BAG2, FIS1, SLC75A1, NELL1,
DHRS7, FLRT3, GPRC5A, SEMA3C, EGR3, GATA6, MBNL2, CD9, MAF, RNASE1, EREG, NETO2, TSC22D2, SYT1, FOXD1, SUPV3L1, QKI, ADO, SERPINB8, GATM, SMC1A, NR3C1, TENT5A, LAMP5, NAV3,
SLIT2, DST, PTER, CCL2, ALCAM, HPGD, CITED2, PTGER3, ISG15, PDLIM5, MAFB, TMED5, IRS1, SLC19A2, KDM6A, ZEB2, ABAT, TOX3, GLIPR1, RHOB, HAUS3, FRY, SMAD3, PLOD2, LPAR1,
REEP5, CST6, PPARG, TMEM106B, STC2, MAPK6, ARPP19, MIR22HG, TBC1D9, SLC35F2, TM7SF2, PKIA, PRDX2, CYB5A, SPINK1, ZNF281, DGKD, STK39, TASOR2, MPRIP, IFI44L, CEP350, NEDD4, HSPA4L, SCG5,
PKD1P1, LOXL2, COLEC12, TSPO, CEACAM6, SLC16A1, ANKRD12, VEGFC, CUX1, DCLK1, DYNLL1, SYNE1, NIT1, PTP4A1, CERS2, PIEZO1, AKR1C2, MEIS2, BCAR3, ESR1, LONP2, CTSH, AFF1, GALNT1, RNF4,
ABCC3, USP7, AFG2B, IRF9, ZCCHC2, MAPK8IP3, CNTNAP2, SOX11, PDPK1, RHOD, ENPP2, PPIC, LRRFIP1, FBLN1, SAP30, COL14A1, MN1, NRIP1, SLC25A46, EVI2A, CNDP2, FZD2, KAT6B, ADRB2, TPP1,
AKAP11, AGR2, ZFPM2, STK26, CDA, LAMP2, FA2H, AHR, HOXA5, SACS, S100A4, RGS13, HCFC1R1, S100A10, TRMT13, PDGFC, PPP3CB, KMT5B, MAN2A1, NMNAT2, NPIPA1, RNPS1, PIGK, PPP1R3C, GPR37,
SMG7, TWIST1, MYO6, JMJD1C, WASF1, MTMR9, ELANE, SETBP1, ANXA5, RAPGEF5, TLE4, AGPAT5, GAREM1, INTS6, AREG, MS4A3, ARID1A, PILRB, ADIRF, CD1C, ELOVL5, UBE2D1, REC8, NPY, TAC1,
HGF, TXNL1, HOMER1, PIEZO2, STAM, ZSWIM8, LIMCH1, MOCOS, AGRN, BMERB1, FBP1, RARA, USP6NL, EMP2, IFIT1, LRPPRC, DNAJB9, FNBP1L, CTSG, KIF5B, NOTCH2NLA, MRFAP1L1, GABRE, OXA1L, ATP8A1,
YAP1, PANK3, F2RL1, SETD5, WSB1, EPHA3, HSPH1, BMI1, FEZ2, MS4A6A, SELENOP, ANK2, RGS4, GRB14, KYNU, NAA16, ID2, IDE, SEMA3B, LMNA, ZNF12, LPXN, SCARB2, SLC25A24

Gene list: MAP2K4
mitogen-activated protein kinase kinase 4. This gene encodes a member of the mitogen-activated protein kinase (MAPK) family. Members of this family act as an integration point for multiple biochemical signals and are involved in a wide variety of cellular processes such as proliferation, differentiation, transcription regulation, and development. They form a three-tiered signaling module composed of MAPKKKs, MAPKKs, and MAPKs. This protein is phosphorylated at serine and threonine residues by MAPKKKs and subsequently phosphorylates downstream MAPK targets at threonine and tyrosine residues. A similar protein in mouse has been reported to play a role in liver organogenesis. A pseudogene of this gene is located on the long arm of chromosome X. Alternative splicing results in multiple transcript variants. [provided by RefSeq, Jul 2013] (NCBI Entrez Gene Database, 6416)
Link: https://ncbi.nlm.nih.gov/gene/6416
